Organism: Homo sapiens
Source: Harmonizome dataset DeepCoverMOA Drug Mechanisms of Action
Set type: drug perturbation
Association: gene-small molecule associations by differential expression of gene following small molecule perturbation
Measurement: protein expression by mass spectrometry

High expression (100):
- ZG16B (zymogen granule protein 16B)
- NR1D2 (nuclear receptor subfamily 1 group D member 2)
- PALB2 (partner and localizer of BRCA2)
- ZBED6 (zinc finger BED-type containing 6)
- ENC1 (ectodermal-neural cortex 1)
- PRR3 (proline rich 3)
- ZNF410 (zinc finger protein 410)
- HIF1A (hypoxia inducible factor 1 subunit alpha)
- CARD8 (caspase recruitment domain family member 8)
- TIMM10B (translocase of inner mitochondrial membrane 10B)
- ZNF484 (zinc finger protein 484)
- ATXN7L2 (ataxin 7 like 2)
- NOS3 (nitric oxide synthase 3)
- PLEKHG5 (pleckstrin homology and RhoGEF domain containing G5)
- KLF10 (KLF transcription factor 10)
- RNF170 (ring finger protein 170)
- ZRANB1 (zinc finger RANBP2-type containing 1)
- FAM174A (family with sequence similarity 174 member A)
- FBXW4 (F-box and WD repeat domain containing 4)
- PAH (phenylalanine hydroxylase)
- ZXDB (zinc finger X-linked duplicated B)
- MTSS2 (MTSS I-BAR domain containing 2)
- KBTBD8 (kelch repeat and BTB domain containing 8)
- ZNF566 (zinc finger protein 566)
- HOXB4 (homeobox B4)
- CAPN6 (calpain 6)
- CCDC158 (coiled-coil domain containing 158)
- CEP63 (centrosomal protein 63)
- EPM2AIP1 (EPM2A interacting protein 1)
- GLRX2 (glutaredoxin 2)
- SH3BGRL2 (SH3 domain binding glutamate rich protein like 2)
- ABTB1 (ankyrin repeat and BTB domain containing 1)
- TENT5A (terminal nucleotidyltransferase 5A)
- DMD (dystrophin)
- N4BP2L2 (NEDD4 binding protein 2 like 2)
- KDELR3 (KDEL endoplasmic reticulum protein retention receptor 3)
- ZNF485 (zinc finger protein 485)
- MLF1 (myeloid leukemia factor 1)
- DNPH1 (2'-deoxynucleoside 5'-phosphate N-hydrolase 1)
- ZNF276 (zinc finger protein 276)
- CNBP (CCHC-type zinc finger nucleic acid binding protein)
- GGPS1 (geranylgeranyl diphosphate synthase 1)
- ENOX2 (ecto-NOX disulfide-thiol exchanger 2)
- MYPOP (Myb related transcription factor, partner of profilin)
- MTF1 (metal regulatory transcription factor 1)
- NABP1 (nucleic acid binding protein 1)
- FGFR1 (fibroblast growth factor receptor 1)
- SLC25A37 (solute carrier family 25 member 37)
- TSPOAP1 (TSPO associated protein 1)
- ZNF337 (zinc finger protein 337)
- PXMP4 (peroxisomal membrane protein 4)
- OSGIN2 (oxidative stress induced growth inhibitor family member 2)
- SEPTIN4 (septin 4)
- GIGYF1 (GRB10 interacting GYF protein 1)
- SLC38A12 (solute carrier family 38 member 12)
- NR4A2 (nuclear receptor subfamily 4 group A member 2)
- CETN1 (centrin 1)
- ZSCAN5A (zinc finger and SCAN domain containing 5A)
- GOSR1 (golgi SNAP receptor complex member 1)
- C15orf40 (chromosome 15 open reading frame 40)
- TMEM38B (transmembrane protein 38B)
- PPP2R5C (protein phosphatase 2 regulatory subunit B'gamma)
- MEX3C (mex-3 RNA binding family member C)
- CIPC (CLOCK interacting pacemaker)
- S100A10 (S100 calcium binding protein A10)
- SLC39A3 (solute carrier family 39 member 3)
- TMEM39B (transmembrane protein 39B)
- IQCE (IQ motif containing E)
- PTPRS (protein tyrosine phosphatase receptor type S)
- KIAA1143 (KIAA1143)
- FAIM (Fas apoptotic inhibitory molecule)
- ALDOA (aldolase, fructose-bisphosphate A)
- ST3GAL1 (ST3 beta-galactoside alpha-2,3-sialyltransferase 1)
- USB1 (U6 snRNA biogenesis phosphodiesterase 1)
- GPR161 (G protein-coupled receptor 161)
- DNPEP (aspartyl aminopeptidase)
- GGACT (gamma-glutamylamine cyclotransferase)
- KATNBL1 (katanin regulatory subunit B1 like 1)
- CAPN15 (calpain 15)
- CDPF1 (cysteine rich DPF motif domain containing 1)
- SUMO3 (small ubiquitin like modifier 3)
- CNNM1 (cyclin and CBS domain divalent metal cation transport mediator 1)
- SATB2 (SATB homeobox 2)
- NCOA1 (nuclear receptor coactivator 1)
- CXCL16 (C-X-C motif chemokine ligand 16)
- RNF115 (ring finger protein 115)
- HFM1 (helicase for meiosis 1)
- FAM110A (family with sequence similarity 110 member A)
- TMC7 (transmembrane channel like 7)
- PSMD4 (proteasome 26S subunit ubiquitin receptor, non-ATPase 4)
- TJP1 (tight junction protein 1)
- TRAM2 (translocation associated membrane protein 2)
- CCDC117 (coiled-coil domain containing 117)
- AOC1 (amine oxidase copper containing 1)
- PITPNM2 (phosphatidylinositol transfer protein membrane associated 2)
- SLX4 (SLX4 structure-specific endonuclease subunit)
- RFNG (RFNG O-fucosylpeptide 3-beta-N-acetylglucosaminyltransferase)
- TET2 (tet methylcytosine dioxygenase 2)
- COL6A6 (collagen type VI alpha 6 chain)
- APOB (apolipoprotein B)

Low expression (99):
ZNF513 RAD52 SELENOF ZBTB45 UNKL DMTN RHOA MYL3 FAM219A ABCB4 EIF4EBP1 PIGL FAAH2 PVR PIP TMEM179B KMT2B AZGP1 SPPL2A ALDH1L2 ABCA7 SAT2 CTHRC1 MIEN1 RPE
OTX1 RNF7 FOSL2 KSR2 FGA CHAC1 VWA5B2 ZFTA PUSL1 TMEM200A CSTF2 TMTC4 ARL16 NGFR CDKN1B CLASP1 DENND5A ZFP90 MYL6 ZFP62 ZNF428 WWOX AP4S1 PLA2G4B HSP90AB3P
PRDM4 SPCS1 F8 NME6 SLC49A4 MSH5 NFYB FAM124A SYN2 DUS4L RNF135 COQ2 PRODH SEC61B SUCO VEZT MED22 ACTBL2 ELOVL1 S100PBP TMEM106C DOHH LIPT1 CYB5A BLOC1S4
MPDZ RNF181 PET100 MOSPD3 ZCRB1 CNTRL PPCDC GSTM4 FCHO1 TNNC2 NFKBIE TESK1 MCFD2 TPM4 TPM3 GSTZ1 PAQR7 NRBF2 DMTF1 HGH1 ARPP19 ANKRD10 IRGQ ADIRF

Gene list: RF9
Link: https://pubchem.ncbi.nlm.nih.gov/compound/53320361
